# S100Z

Organism: Homo sapiens
Source: Enrichr library LINCS L1000 CRISPR KO Consensus Sigs
Set type: genes differentially expressed after knockdown, knockout, mutation or overexpression of the named gene
Resource: https://maayanlab.cloud/sigcom-lincs/#/Download

Up-regulated or higher (247):
AIDA, CXCL14, SLC47A1, GOLGA8A, AMDHD2, PTGIS, SERPIND1, RAD51, FOXM1, AP1S2, MTHFD1, NR2F1, P4HA1, HERC5, TPI1, PRUNE1, CENPF, PCP4, PIMREG, RPS6KC1, SORD, MICAL2, OIP5, ITPKB, ENO2,
KIF14, NVL, MTUS1, FBXO5, FADS2, HAMP, SRSF1, TUBB, CCNA2, PRDX3, SLC25A1, TRMT5, PCK2, ACP6, LGR5, CLNS1A, PODXL, BIRC5, PLN, LUM, PLAT, BGN, PCM1, GREB1, ACD,
ENPP1, HYOU1, CCNF, ACOX2, BCHE, GATA6, GCH1, ACAT2, SLC2A4RG, YEATS4, KCNN2, AR, INSM1, SMCO4, HMGB1, ST3GAL6, ZDHHC6, RNASEH2A, PPP2R5C, STK10, NSL1, DNAJC12, KRT18, NCKIPSD, STON1,
CBFB, NR2F6, GPC3, VANGL1, WFS1, SMARCA1, PDLIM3, ACTN1, EBP, DHCR7, DLGAP5, PKN1, PLK1, AOC3, NSD2, NUSAP1, PIP4K2B, TFF1, KCNE4, IL1RAP, HPCAL1, PCSK1, C1QTNF3, CD200, IMPDH2,
DACT1, SFTPA2, PLAAT3, NELL2, A2M, CDCA4, KDM5D, HNRNPD, SLC25A15, F8, SLC27A5, LONP2, KLHL23, HOOK2, TGFB1I1, L1TD1, CHD1L, RNF130, NQO2, FANCL, CRIP2, PTH2R, GGCT, PTBP1, LAGE3,
PPP2R1B, CYFIP2, CERK, VDAC3, LAMP5, TMSB15A, CPS1, MPHOSPH9, NAT1, COQ8A, IARS2, CD2, EIF4EBP1, FXYD6, AKT1, SHCBP1, MARCKSL1, POLG2, CALD1, DSP, ECI2, TACC3, PDE3B, HPF1, ADGRF5,
USP7, EPCAM, CNNM3, PDZRN3, DHFR, ASPN, SH3BP4, GSTT1, MYH10, HLA-DPB1, PAH, SULF1, ANP32E, LPCAT1, ERG28, MAOB, DEGS1, DDX3Y, EIF1AY, ARHGDIA, PSRC1, CBR3, LYZ, MFAP2, VKORC1,
COL10A1, NONO, SRSF6, SORBS1, DEK, SORL1, RHOB, ADGRE2, MLPH, TNS1, MYBL2, DCXR, TARDBP, C7, PRKD1, GNAS, ZBTB18, PDGFRL, SRSF7, PRKACA, VPS72, PACSIN2, CD99, GSTO1, CPVL,
IQGAP2, FNBP1, SUV39H1, GLO1, NAE1, ALDH1A2, ASF1B, F5, DDHD2, MYH11, FASN, NTS, SCD, CADPS2, TAF9B, KCTD3, LIG1, COMP, HMGN5, AEBP1, PGAM1, ARL6IP1, ALDOC, WT1, HMGB3,
DACH1, INSIG1, CDH2, N4BP2L2, PMEL, NELFCD, TCEAL2, ACSL5, CNN1, HMG20B, LRRC15, SPARC, PHF10, GINS1, SLC37A4, ESD, CD36, SUPT16H, UBE2E3, POGLUT2, SPC25, AURKB

Down-regulated or lower (241):
IPO13, C1S, OLFML2A, PTHLH, GPRC5A, CYP1B1, CRYAB, OPHN1, OLFM4, INAVA, RAB9A, PTPRK, AREG, STC1, KLF4, SLPI, ZC3H12A, KRT15, STOM, IRF1, KRT6B, ADM, DNAJC6, SCGB2A1, AIM2,
TP63, PLAU, TPD52L1, EDN3, SERPINB7, CASP10, BTG1, OGFRL1, S100A9, FTH1, IFT57, BICC1, KLK10, CHI3L1, LY75, S100A8, ALOX5AP, CLCA2, PIGR, MICB, CAV2, IL1R1, SLC4A1, TPBG, NLRP2,
NAMPT, IFNGR1, HBD, ADAM10, SPRR1B, CRISP3, STC2, EIF5, LCN2, WEE1, ATF3, YPEL5, LMO4, CDC42, MALL, EMP1, DDX21, SLC2A5, NT5E, DHRS9, IL18, TACSTD2, VAMP8, DEFA4, AKR1C1,
FABP5, LARP6, CTSD, TRIP6, CA2, SERPINB2, KRT5, SPRR1A, ANXA4, ANXA1, GALC, CA12, RARRES1, CLU, BLNK, EFEMP1, KRT6A, KCNJ16, NRIP3, IER5, KCNJ2, TSPO, SUPV3L1, DSG3, RGCC,
LTF, AKR1B10, CD38, PTK2B, KLF5, ARMCX3, KRT16, TCN1, GABRP, SOCS1, KYNU, SOD2, CCNG2, PTX3, RND3, DNAJA3, FGFBP1, KRT13, PIK3IP1, FN1, IFRD1, AKR1C3, MLLT11, VTCN1, HMOX1,
CLCA4, IFI27, MSMB, TSPAN1, STK17A, MMP9, TFPI, AHNAK, ANXA2, C3, TRIM29, DDIT3, TGFA, CXCL8, RRAS2, MT1E, HTRA1, NEU1, GSDMB, CYP4B1, HSPB8, SIK1, SGK1, TMEM59, CTSG,
SLC22A5, BPGM, CEACAM7, BCL3, MGLL, PDZK1IP1, SERPINB4, LITAF, F3, CD40, S100A7, CXCL10, PPIF, AKR1B1, CLDN1, TNFAIP2, GJA1, BLVRB, BIRC3, GRB7, SPINK1, G0S2, AKR1C2, CTSC, PLBD1,
JUP, KRT17, DEPTOR, PDZD8, CD19, TMBIM1, SAT1, PI3, KLK11, CDH3, GCNT3, GOLT1B, PIK3CA, MAP1LC3B, ALDH1A1, CXCL5, PTP4A1, SERPINB5, TNFSF10, CD58, CLTB, CEACAM6, BASP1, SLC31A2, APOD,
MT1X, SCPEP1, LYN, PERP, HMGCS2, KRT23, RIPK2, HSPA1A, GEM, SFRP1, PPL, SCD5, IKBKE, TUBA4A, CSTA, DUSP5, SERPINB1, ELANE, ATP6V1G1, FADS3, UCHL1, CYBA, MT1F, SPATS2L, MT1M,
SYNGR3, FCGBP, MAMLD1, SERPINB3, PELI1, GADD45A, MYOF, LPAR1, KRT14, BPI, MCL1, TFPI2, AOC1, DEFB1, TUBB2A, FAM171A1
